Set: Doxorubicin (hydrochloride)_RPMI-7951
Species: Homo sapiens
Database: Harmonizome dataset Tahoe Therapeutics Tahoe 100M Perturbation Atlas
Description: Doxorubicin (hydrochloride) perturbation in RPMI-7951 cell line (Tahoe Therapeutics)
Set type: drug perturbation
Association: gene-drug perturbation associations by differential expression of gene following drug perturbation
Measurement: gene expression by RNA-seq

Increased expression (100):
HNRNPA2B1, MYH9, CENPF, UBR5, POLR2A, SMC4, PGK1, EEF2, HSP90AB1, FKBP1A, ITGB1, GLS2, TOP2A, ZNF292, ANLN, PCBP2, OGA, TPX2, XPO1, DIAPH3, KDM3A, CCNL1, HUWE1, OGT, ICAM1,
RBM39, MKI67, SNAP25, NAMPT, NUP58, RBPJ, ECT2, NAP1L1, RAD21, PABPC1, YWHAQ, HELZ, FXR1, EPB41L2, HMGB2, HIF1A, ZNF148, HNRNPU, BTAF1, PKM, TRA2A, NCAM1, TFG, KIF5B, UBA6,
EYA1, CTNNB1, RAB8B, SGO2, DSCAM, TNKS, NOP58, FLNA, USP9X, PSMD14, SOD2, ARL6IP1, CD109, TTK, KDM6A, DNAJC5, ADAM9, NEK7, MEIS2, MATR3, ASPM, ADAM17, TOP2B, CKAP5, SUCO,
LCORL, NPTN, NCKAP1, PPME1, ANKRD11, APOLD1, PPP2R2A, GARS1, USP37, NUSAP1, PRKDC, GPCPD1, AP3B1, YTHDC1, USP3, WAC, KIF4A, TSC22D2, NAV2, ZNF654, SPAG9, NSUN6, YME1L1, WDR43, EPS8

Decreased expression (100):
TIMP3, VIM, HLA-B, B2M, PSD3, GAPDH, COL1A1, FTL, COL1A2, SPARC, TMSB10, CDH13, FRMD4A, NAV1, MT2A, SP100, SERPINE1, ITPR1, IFI6, AGAP1, IGFBP3, NRP1, LRRFIP1, COL5A1, ARL4C,
HLA-A, PALM2AKAP2, TPT1, TPM1, JARID2, APCDD1L, FAM20C, EML5, INHBA, EGR1, COL6A2, NPAS2, TMEM178B, ZMYND8, GLIS3, ZBTB38, MTSS1, TFPI2, PITPNC1, IFITM3, MAGI2, IER3, AKAP12, RAI14, IL1B,
ENO1, IQCJ-SCHIP1, PARP14, HSP90B1, TGFBI, MARCKS, FHIT, RPL35A, IGFBP5, TNS3, TIMP1, ACTG1, EXT1, LOC102724023, TPM4, TNNC1, IFI16, HLA-C, IFIH1, HDAC9, PCBP3, EIF2AK2, MMP12, COL5A3, RPLP1,
ZFP36L1, STC1, S100A9, PLOD2, ABCA1, TMEM158, S100A6, EIF4G3, CXCL8, ASPH, LOXL2, HPCAL1, ZBTB20, GBE1, ABL2, RRBP1, RPS19, PTMA, XAF1, IFI44L, ZEB1, CA12, ANGPTL4, RPS8, DST
